Set: ABL2
Species: Homo sapiens
Database: Harmonizome dataset CM4AI KOLF21J CRISPRi Gene Perturbation Atlas
Description: ABL proto-oncogene 2, non-receptor tyrosine kinase. This gene encodes a member of the Abelson family of nonreceptor tyrosine protein kinases. The protein is highly similar to the c-abl oncogene 1 protein, including the tyrosine kinase, SH2 and SH3 domains, and it plays a role in cytoskeletal rearrangements through its C-terminal F-actin- and microtubule-binding sequences. This gene is expressed in both normal and tumor cells, and is involved in translocation with the ets variant 6 gene in leukemia. Multiple alternatively spliced transcript variants encoding different protein isoforms have been found for this gene. [provided by RefSeq, Nov 2009] (NCBI Entrez Gene Database, 27)
Set type: gene perturbation
Association: gene-gene perturbation associations by differential expression of gene A following perturbation of gene B
Measurement: gene expression by RNA-seq

Increased expression (271):
C17orf107, ASTL, MIP, PTK6, USB1, ALDH8A1, TBC1D26, ACSM1, KLHL6, NOD2, CERKL, SLC15A5, CSPG4, XCL1, ABCG5, CH25H, ERMN, CYB561D1, CD274, CDH22, DNAI1, SPMIP3, IL11RA, CPHXL2, EVI2A,
LTC4S, LYLDT1, PTP4A1, SPDYE17, CHRDL2, NEUROD1, SLC39A5, KIAA2012, GOLGA6L4, CCR8, CXCL1, TEX101, OR7C1, ASCL3, POPDC2, PCDH8, MAGED4, RBP4, MEIG1, SYCE3, NWD1, ZC2HC1B, TSHZ1, MRGPRX1, LGALS4,
FAM216B, OXT, CRYGC, DLL4, OC90, VPREB3, AWAT2, RNF113B, OVOL3, APOBEC4, ARSF, CYP26C1, TREM1, SLC26A8, DUXB, ALOX15, KLRK1, ANKRD22, OR2A7, BTC, FGD2, MAP3K7CL, LOC390937, WEE2, PDILT,
MS4A6E, TMPRSS11F, RNF17, ABCC9, LY86, LAX1, AKR1C2, LIPJ, ADRB2, FETUB, PCDHA3, MUSK, GABRA6, CMBL, REG4, ADAD2, RHOXF2, C8orf48, AZGP1, FOXD1, OR2A42, CELA3B, HDC, PKP1, HGD,
GPR151, HES7, COX7A1, PCDHB10, TMEM275, SOFU1, GOLGA6C, TERB1, CD53, KPNA7, RANBP3L, COX7B2, LYL1, KCNN4, CYP1A1, HSPA1L, CLIC5, SMKR1, LCNL1, ART1, GUCY1A1, CEBPA, RNF227, AQP4, CCDC190,
RGCC, C8orf89, NOTCH2NLB, LRRC8C-DT, IGIP, NAT2, ESPNL, HPGDS, ADAM18, LRRN4, SRD5A2, LHX2, LINC02798, DCDC2B, H4C12, SPATA9, SPAAR, HK3, KCNV1, LOC124902436, LOC122526780, DLX3, RIIAD1, DERPC, CDKN2A,
FMR1NB, CIB3, GRAPL, PABPC1L2B, ZAR1L, CD80, SULT1C4, APOL6, ASIC3, PSMA8, HTR4, PGLYRP2, OR4M2, SAA2, TAS2R43, SPDYE2B, PF4V1, OR10G3, TEX35, VCX3B, KL, VTCN1, APOBEC3H, TMEM150B, ARX,
KRT15, HAO2, ERVW-1, LRRC43, KCNK4, EIF2S3B, GPR50, TSPAN32, CMPK2, AMER3, MYPN, EPX, FOXC2, WDFY4, KIF4B, PRSS57, BDKRB1, RSAD2, WNT3, TULP2, TMSB15C, EIF3CL, SNAP47, SLFNL1, NT5DC3,
PLXDC2, LRFN2, CPSF6, CHIC2, ZSCAN1, NFIB, LCA5L, RASEF, ADAMTSL1, COX7A2L, KLC4, ABHD13, SNTA1, GTF3C5, SPG7, KDF1, JADE3, CRACD, INSIG1, FGFR3, FAM217A, VRK3, PLB1, HMGA2, TSPAN31,
MON1B, MOB3C, KRTAP13-4, ANKHD1, DNAL4, EQTN, POLE, GATD3, SLC25A18, EIF2B3, ADNP2, LY6K, C18orf54, APOB, ENOPH1, PAPOLB, MS4A13, SHISAL2B, TBC1D4, CHCHD3, LAMC3, P3H2, SLC7A7, SCFD1, THADA,
TAF4B, R3HCC1L, MAGED2, DERL3, GALNT11, LIMK1, PCBD1, MTA3, C2orf42, SYMPK, PANK1, DACT2, NAGA, NSUN7, LRRC37A3, ARSJ, HAVCR2, ACOT9, HNRNPUL1, CYREN, GABRE

Decreased expression (111):
- RHBDL1 (rhomboid like 1)
- RSPH10B2 (radial spoke head 10 homolog B2)
- KCNC2 (potassium voltage-gated channel subfamily C member 2)
- GDF3 (growth differentiation factor 3)
- NPIPB7 (nuclear pore complex interacting protein family member B7)
- LEKR1 (leucine, glutamate and lysine rich 1)
- CTRL (chymotrypsin like)
- CFAP91 (cilia and flagella associated protein 91)
- COLQ (collagen like tail subunit of asymmetric acetylcholinesterase)
- SLC22A9 (solute carrier family 22 member 9)
- NOXRED1 (NADP dependent oxidoreductase domain containing 1)
- C8orf74 (chromosome 8 open reading frame 74)
- SIK2 (salt inducible kinase 2)
- GUCY2F (guanylate cyclase 2F, retinal)
- SFXN3 (sideroflexin 3)
- CYP27B1 (cytochrome P450 family 27 subfamily B member 1)
- LMO1 (LIM domain only 1)
- SPMAP2L (sperm microtubule associated protein 2 like)
- SPINK1 (serine peptidase inhibitor Kazal type 1)
- HECA (HECA ribonucleoprotein granule regulator)
- NEXMIF (neurite extension and migration factor)
- RAG1 (recombination activating 1)
- ZNF227 (zinc finger protein 227)
- CYP2C8 (cytochrome P450 family 2 subfamily C member 8)
- SHROOM1 (shroom family member 1)
- FAM162B (family with sequence similarity 162 member B)
- SCYL1 (SCY1 like pseudokinase 1)
- C3orf80 (chromosome 3 open reading frame 80)
- ERVFRD-1 (endogenous retrovirus group FRD member 1, envelope)
- MAP1LC3C (microtubule associated protein 1 light chain 3 gamma)
- ZNF436 (zinc finger protein 436)
- SGK2 (serum/glucocorticoid regulated kinase 2)
- MTRR (5-methyltetrahydrofolate-homocysteine methyltransferase reductase)
- AKNAD1 (AKNA domain containing 1)
- AOC2 (amine oxidase copper containing 2)
- ADAP1 (ArfGAP with dual PH domains 1)
- ABL2 (ABL proto-oncogene 2, non-receptor tyrosine kinase)
- SLC25A34 (solute carrier family 25 member 34)
- GAGE10 (G antigen 10)
- BATF2 (basic leucine zipper ATF-like transcription factor 2)
- GABRB1 (gamma-aminobutyric acid type A receptor subunit beta1)
- ADRA2A (adrenoceptor alpha 2A)
- EPN3 (epsin 3)
- CALY (calcyon neuron specific vesicular protein)
- ZPBP (zona pellucida binding protein)
- ZBTB8B (zinc finger and BTB domain containing 8B)
- SLC43A3 (solute carrier family 43 member 3)
- SMTNL2 (smoothelin like 2)
- RAB13 (RAB13, member RAS oncogene family)
- CARNMT1 (carnosine N-methyltransferase 1)
- DAGLA (diacylglycerol lipase alpha)
- ACP2 (acid phosphatase 2, lysosomal)
- POLRMT (RNA polymerase mitochondrial)
- TKT (transketolase)
- SRP68 (signal recognition particle 68)
- MYL5 (myosin light chain 5)
- MYO7A (myosin VIIA)
- TRPC6 (transient receptor potential cation channel subfamily C member 6)
- UBAC2 (UBA domain containing 2)
- GPR87 (G protein-coupled receptor 87)
- NGF (nerve growth factor)
- RAMP2 (receptor activity modifying protein 2)
- COQ7 (coenzyme Q7, hydroxylase)
- CUTA (cutA divalent cation tolerance homolog)
- USP46 (ubiquitin specific peptidase 46)
- SLC43A1 (solute carrier family 43 member 1)
- EIF3D (eukaryotic translation initiation factor 3 subunit D)
- SULT1A2 (sulfotransferase family 1A member 2)
- PLK1 (polo like kinase 1)
- BCL3 (BCL3 transcription coactivator)
- DTWD1 (DTW motif tRNA-uridine aminocarboxypropyltransferase 1)
- RPL8 (ribosomal protein L8)
- KIZ (kizuna centrosomal protein)
- FGF20 (fibroblast growth factor 20)
- PPP1R42 (protein phosphatase 1 regulatory subunit 42)
- MAP2K2 (mitogen-activated protein kinase kinase 2)
- YWHAZ (tyrosine 3-monooxygenase/tryptophan 5-monooxygenase activation protein zeta)
- TECR (trans-2,3-enoyl-CoA reductase)
- RPS27 (ribosomal protein S27)
- FIG4 (FIG4 phosphoinositide 5-phosphatase)
- NPDC1 (neural proliferation, differentiation and control 1)
- TBC1D25 (TBC1 domain family member 25)
- RHOC (ras homolog family member C)
- TBKBP1 (TBK1 binding protein 1)
- TMEM42 (transmembrane protein 42)
- ATP6V1G1 (ATPase H+ transporting V1 subunit G1)
- RPLP2 (ribosomal protein lateral stalk subunit P2)
- AOPEP (aminopeptidase O (putative))
- PRR13 (proline rich 13)
- NSMCE1 (NSE1 component of SMC5/6 complex)
- ZNF391 (zinc finger protein 391)
- OFD1 (OFD1 centriole and centriolar satellite protein)
- KNTC1 (kinetochore associated 1)
- CTU2 (cytosolic thiouridylase subunit 2)
- LTBR (lymphotoxin beta receptor)
- ZBTB45 (zinc finger and BTB domain containing 45)
- NAA38 (N-alpha-acetyltransferase 38, NatC auxiliary subunit)
- RNF8 (ring finger protein 8)
- STX12 (syntaxin 12)
- AK9 (adenylate kinase 9)
- STXBP1 (syntaxin binding protein 1)
- MRPL23 (mitochondrial ribosomal protein L23)
- ATP5MK (ATP synthase membrane subunit k)
- STOML2 (stomatin like 2)
- NBN (nibrin)
- POU5F1B (POU class 5 homeobox 1B)
- TMEM248 (transmembrane protein 248)
- NARS2 (asparaginyl-tRNA synthetase 2, mitochondrial)
- ANKS1A (ankyrin repeat and sterile alpha motif domain containing 1A)
- ZNF530 (zinc finger protein 530)
- SLC1A3 (solute carrier family 1 member 3)
